Organism: Homo sapiens
Source: Enrichr library RNA-Seq Disease Gene and Drug Signatures from GEO
Set type: genes differentially expressed between conditions of a GEO RNA-seq study
Resource: http://www.ncbi.nlm.nih.gov/geo/

Up-regulated or higher (495):
ACAT2, ACLY, ACP1, ACSL1, ACTN1, ACTR2, ACTR3, ADCY3, ADGRG1, AFG3L2, AGFG1, AHR, AIFM1, AKR1C1, AKR1C2, ALDH3B2, ANLN, ANXA5, ANXA7, AP2A1, APEX1, APLP2, APP, AQP3, ARHGEF2,
ASNS, ASPH, ATP1A1, ATP1B1, ATP2A2, ATP5PB, ATP6AP2, AURKA, AVPI1, AZIN1, B2M, B4GALT1, BARX2, BCAS2, BCL3, BHLHE40, BIRC3, BRD2, BTG1, BZW1, BZW2, C6orf62, CALM2, CANX, CAP1,
CAPN2, CAPRIN1, CAPZA1, CARS1, CAST, CAT, CBX3, CCNI, CCT5, CCT6A, CD109, CD44, CD46, CD55, CD9, CD99L2, CDC25B, CDC42EP4, CDKN1A, CEBPB, CEBPG, CFB, CHAC1, CHD4, CHMP1B,
CKAP5, CLDN10, CLK1, CLTC, CNBP, CNOT12, COPA, COPB1, COPB2, COPG1, COXFA4, CREG1, CSDE1, CSNK1A1, CSRP1, CTNNA1, CTNNB1, CYP1B1, CYP51A1, DAP, DARS1, DCBLD1, DDB1, DDIT3, DDIT4,
DDOST, DDR1, DDX3X, DEK, DHCR24, DHCR7, DHX9, DNAJA2, DNASE2, DNM2, DNMT1, DONSON, DSP, EEF1A1, EEF1A1P5, EEF2, EFNA1, EGFR, EIF2S3, EIF3A, EIF3C, EIF4A2, EIF4B, EIF4G2, EIF4H,
ELOVL5, EPCAM, EPRS1, ERGIC1, ESRP1, ETS2, EVA1C, EZH2, F11R, FAM168B, FASN, FDFT1, FDPS, FLNA, FMC1-LUC7L2, FOXI1, FRMD8, FUBP1, G6PD, GANAB, GARS1, GART, GCLC, GGCT, GHITM,
GLUD1, GLUL, GNAI3, GNAS, GNL1, GORASP2, GOT1, GPT2, GRAMD1B, GSPT1, GTF2I, GTPBP2, H2AZ1, H3-3A, H3P6, HADHB, HAT1, HDAC2, HDLBP, HERPUD1, HLA-B, HMGCR, HMGCS1, HMGN1, HNRNPA2B1,
HNRNPA3, HNRNPC, HNRNPF, HNRNPH1, HNRNPH2, HNRNPH3, HNRNPK, HNRNPL, HNRNPR, HNRNPUL1, HNRNPUL2-BSCL2, HSP90AA1, HSPA9, HSPD1, HSPE1, HYOU1, IARS1, IARS2, ICAM1, ICOSLG, IDH1, IDI1, IER3, IER5, IFNGR1,
IFNGR2, IL1RN, IL27RA, ILF3, INSIG1, IPO5, IRAK1, IRF1, IRF2BP2, ITGB1, ITPR3, ITPRID2, JAK1, JOSD1, JUP, KDM4A, KHNYN, KIF20A, KIF2C, KPNB1, KRCC1, KRT10, KRT17, KRT6A, KRT6B,
KTN1, KYNU, LDHA, LDLR, LIPG, LMNB1, LMO4, LRPPRC, LXN, LYPD3, MACROH2A1, MAGEA12, MAGEA2B, MAGEA3, MAGEA6, MAGT1, MAP1LC3B, MAP2K3, MAPKAPK2, MARS1, MAT2B, MATR3, MCFD2, MCM6, MELK,
MGAT4B, MGST1, MKNK2, MKRN1, MMADHC, MORF4L1, MORF4L2, MRPL3, MRPL49, MSMO1, MSN, MT-CO2, MT-CYB, MT-ND1, MT-ND2, MT-ND4, MT-ND4L, MT-ND5, MTATP6P1, MTCH1, MTHFD1, MTHFD2, MTND4P12, MTRNR2L12, MTRNR2L4,
MTRNR2L8, MVD, MVK, MYH9, MYO10, MYO5B, MYOF, N4BP3, NAMPT, NARS1, NCAPD2, NCOA4, NECTIN1, NECTIN4, NEK2, NFE2L1, NFE2L2, NFKB1, NFKB2, NFKBIA, NFKBIE, NINJ1, NIPSNAP1, NIPSNAP2, NONO,
NPM1, NR4A1, NUMA1, NUSAP1, OLA1, OPTN, ORC1, OSBP, OXCT1, PABPC1, PABPC4, PALLD, PALMD, PARP1, PARP2, PC, PCBP2, PCK2, PCNA, PDE4B, PDHX, PDIA4, PDIA6, PERP, PGD,
PGK1, PGRMC1, PHGDH, PIK3R3, PIP4P1, PITPNM1, PITX1, PLS3, PLSCR1, PNRC2, PPA1, PPT1, PRDX3, PRKAR1A, PRKDC, PRNP, PSAP, PSAT1, PSIP1, PSMA6, PSMD10, PSMD14, PSPH, PTGES, PTGES3,
PTMA, PTP4A1, PTP4A2, PTPRF, PTTG1IP, PYGB, RAB1A, RAB3D, RAD21, RAD23B, RALB, RARRES1, RBBP4, RBBP7, RBM39, RBMX, RCAN1, RELA, RELB, RHOV, RPA1, RPL5, RPN2, RRM1, RTN4,
RUNX3, S100P, SARAF, SARS1, SAT1, SCD, SDC4, SDF4, SDHD, SEC63, SERINC1, SET, SF3A1, SF3B1, SH3PXD2B, SHMT2, SKP1, SLC1A4, SLC1A5, SLC25A5, SLC35F2, SLC3A2, SLC6A9, SLC7A1, SLC7A5,
SMOC1, SMOX, SNHG32, SNRNP200, SNRPG, SOD2, SPATS2L, SPDEF, SPTSSA, SQLE, SQSTM1, SREBF1, SRP72, SRP9, SRPRA, SSRP1, ST13, STAU1, STC2, STEAP4, STK24, STRAP, STT3A, STX5, SUN1,
SYT12, SYVN1, TACC2, TARS1, TAX1BP1, TBC1D9B, TCF19, TFDP1, TFG, TFRC, TLN1, TMBIM6, TMED2, TMEM123, TMEM14B, TMEM14C, TMEM45A, TMEM59, TNFAIP2, TNFAIP3, TNIP1, TNRC18, TOMM20, TOP2A, TPBG,
TPD52L1, TPM3, TPM4, TPR, TPT1, TPX2, TRIB3, TRIM16L, TRIM29, TSC22D1, TSC22D3, TSKU, TSPAN13, TTLL4, TXN, TXNDC5, TYK2, TYMS, UBA2, UBE2D3, UBE2H, UGP2, URB1, URI1, USP1,
VAPA, VCL, VDAC1, VEGFA, VPS35, WARS1, WDR45B, WIPI1, XBP1, XPOT, YARS1, YBX1, YBX3, YES1, YME1L1, YPEL5, YWHAB, YWHAQ, YWHAZ, ZC3H15

Down-regulated or lower (498):
PSMC3 DYNC1H1 PAXX RPS15 PSMD8 WWC1 HS6ST1 HNRNPAB EDN2 PLK2 WDR83OS RPL37A RPL21 PRDX2 RACK1 CCND1 EEF1D RPS23 UBC RPS20 WDR74 SNRPD2 EIF3L ARHGDIA MRPL37
CLTA FAU CCT8 COX8A CLIC1 EIF3G UBE2S RPL37 BSCL2 MRPL51 AZGP1 ATP5MG MAB21L4 SNRNP70 POLD2 PGLS SPINT2 NUCLEOLIN SSR4 IGFBP3 F3 AC104534 JPT1 RP11-572P18 CCT3
SNRPD3 SERF2 PAFAH1B3 RPL12 CHLSN ANXA2 UBE2C MT-ND6 RPL27A GAPDH EHD1 TUBA1C HSP90B1 CAPNS1 PPIA ACTB SMIM7 STARD7 BRMS1 LANCL2 BIRC5 THRAP3 DYNLL1 ELOF1 ENSA
EBNA1BP2 NUDC UBL5 NDUFB7 LCN2 ARHGDIB TM4SF1 MT-CO3 MDH2 SERPINB6 MRPS21 NDUFA1 RBM8A RPL41 SLC39A1 ANP32B GIPC1 RPL36 RANBP1 BTF3 BUD31 TMEM54 UFC1 TACSTD2 RPL7
GPRC5A BCAP31 RIPK4 MTRNR2L1 POLA2 ATP5PO SSR2 EDF1 RPS27A FXYD3 MT-ND3 REEP5 CRYAB HIGD2A LAGE3 MCL1 NDUFS8 DDX39A RPS3 TMSB10 PSMB7 FDX2 UQCRC1 PPP1R14B EBP
RPL30 WNT6 RPS19BP1 CTPS1 MGP GDI1 FAM50A MRPL11 PLAAT3 TMSB4X DYNLRB1 TK1 CASP14 PPIH ALDOA UCP2 PHB1 CTD-2369P2 DYNC2I2 PRDX5 COX4I1 C11orf98 MTND1P23 RUSC2 RPL18A
HSPA1A RPL35 SF3B4 PPP1CA KRT16 RPL24 MT2A OLFML3 RPS24 NDUFA13 RPS27 PLP2 VSIR EEF1G KARS1 CALR RPS14 CUTA TBC1D2 HOMER3 FIBP S100A8 ATP5MC2 BCL2L1 RPS8
NHP2 UBA52 KLK5 CHCHD2 TALDO1 RPL7A HRCT1 RPL39 LOC102724594 ANAPC11 HSPB1 COX5A EIF5B PFN1 NDUFS3 NDUFB11 S100A2 GSTP1 EIF5A CTB-63M22 FEN1 S100A14 RPS7 RPS25 TRIR
TUBB6 RPL35A RPL26 RPL8 S100A13 RAB20 AK2 RUVBL2 SRSF3 KRT23 HM13 AMOTL2 ATP6V0B RPS13 PDLIM1 RPLP1 CITED4 EIF3M RPL27 ATP5MF POLR2L DBI RPL34 COTL1 UBE2L3
RPL10 RP11-466H18 RPS19 KRT7 MANF ATP5PD RPL3P4 WNT7B TGFB2 SOD1 HMGA1 SFN ACTG1 PABPN1 AP1M2 LMNA RPS18 CAVIN1 LSM2 SH3BGRL3 HLA-C PKM NME1 PSMA7 TAGLN2
GABARAP HSP90AB1 ALYREF HSPA5 TUBB4B MRPL14 MRPS34 PSMB6 RPL28 S100A11 FTH1 FBL TPI1 S100A10 PPP2R1A S100A9 RPL4 PSME2 PPME1 TKT H2AZ2 CFL1 RPS5 ELOB PSMA5
KRTCAP2 CRABP2 PLAAT4 UQCR10 RPL14 PDXK RPS12 HSPA8 VOPP1 S100A4 FARSA UQCRH PVR NDUFB2 S100A6 FKBP2 PPIB ANXA11 MRPL12 RAB1B RPL36AL COX7A2 FKBP8 RPS2 NASP
TINAGL1 DRAP1 UQCC2 RPS6 UQCRFS1 PSMB3 GM2A DDT MYL6 RHOC RPL13 RPL3 TLE5 KRT18 KRT8 ECHS1 LY6E KRT14 C1orf116 CLTB RAN CLPTM1L ENC1 ARF5 SNRPD1
CSNK2B PA2G4 MRPL20 FHL2 FXYD5 SELENOW RPS11 SNU13 RPL11 EIF3I MRPS24 MRPL21 RPL23 SLPI AP2S1 BANF1 ATOX1 FASTKD4 NDUFS5 PFDN5 TRIM28 EIF3D AIP TOMM6 EIF4A1
OST4 C19orf53 XRCC6 EIF6 KRT81 TP53I11 GPATCH4 OAZ1 STMN1 PSMB4 PARK7 TRAF4 UQCRQ H3-3B ETFB PSMD4 RPL19 PPM1G TIMM50 SLC44A2 SRSF7 PES1 HINT1 NME2 PSMC1
RPS15A RPS10 FTL EIF3K RPL22 RPS26 TUBB S100A16 PRPF6 RPL13A ATF4 ATP5MC1 NDUFS6 RPS16 RNF187 LGALS3BP GRHPR ARL6IP4 GADD45GIP1 RPS4X SF3B5 TECR ATP6V0E1 TOMM40 APRT
COX7C MRPL4 PLEKHA6 PHLDA3 PSMC5 RPL38 ENO1 TRMT112 S100A7 PRDX1 PPAN KLK6 PLEC RPS9 RPS21 RPLP0 MRPS15 TOMM7 VGLL1 COX6B1 GUK1 CARHSP1 EEF1B2 TAX1BP3 NAXE
VTCN1 RPL9 RPS17 PRELID1 SLC1A6 CCN1 ATP6V1F RPL6 PTTG1 DNAJB1 NQO1 ATP5ME SLC25A39 ATG4D AURKAIP1 IFITM3 ELF3 COPE TMED9 CDC20 RPL23A PRDX6 NOP56 RPL18 KCNN4
RPL36A ADPRS HSD17B10 JTB ATP5F1E EIF3F RPL31 NANS EIF3B PSMD13 RPS29 SEM1 RANGAP1 CD63 EIF3CL RPL10A VAMP8 NENF TMEM147 GPX4 NUCKS1 MRPS17 NAA10 PSMB1 RPSA
RPL29 NDUFA11 CHMP4B SPC24 LYPLA2 ARPC1B HLA-A RPL15 RPS28 RPLP2 SMG9 PIN1 PSMB2 RPL32 LSM4 NDUFV1 COX6A1 STRA13 PSMA2 TNFRSF12A ARPC4 RPL36A-HNRNPH2 CTSD

Set: PKC412 MDAMB468 1uM-6hrs GSE63721
Study: GSE63721
